Experiment: AIRE KO MOUSE GSE85 CREEDSID GENE 881 DOWN
Species: Mus musculus (genes given as human orthologs)
Database: ChEA3 benchmark signatures
Content: genes that go down after a single transcription factor is knocked out, knocked down or overexpressed (GEO study)

Genes (281):
A4GALT AHNAK AKIRIN2 AKR1A1 ALOX15 AMELX AMFR ANGPTL1 ANXA1 ANXA2 ANXA5 APOA1 APP ARHGDIB ARL6IP1 ARPC2 ATF3 ATP1B3 ATP2A3 ATP5F1A ATP5MK ATP5PF ATP6V0C ATP6V1B2 BTG2
CALM2 CALML4 CAMK2B CAMP CBFB CBX6 CCL2 CCL22 CCL5 CD14 CD164 CD24 CDKN1A CDKN1C CDO1 CHD4 CITED2 CKMT1A CKS2 CLCA1 CLU CMTM8 COX6A1 COX6C COX7C
CPNE3 CRCT1 CRIP1 CRYBG1 CSN1S1 CSNK1A1 CTBP1 CTPS1 CTRB1 CTSL CXCL1 CXCL2 CXCL5 CXCL9 CXXC1 CYB561 CYB5A CYC1 CYFIP1 DDB1 DDIT4 DNAAF10 DNAJA1 DSP DSTN
DUSP1 DYNLL1 EFNB2 EGLN2 EIF4A2 EPCAM EWSR1 FABP2 FABP5 FABP9 FAM3D FKBP4 FN1 FOS FOSB FTH1 FXYD3 GATM GBP3 GIP GJA1 GJB2 GLRX3 GNAI2 GORASP2
GPD2 GSK3A GSTA2 GSTM1 GSTM3 GSTO1 GTF2B H1-2 H19 H2AC16 H2AC6 HDGF HIF1A HMGN1 HOMER2 HOPX HP HSPA1A HSPA9 HSPE1 IAPP ID2 IER2 IFIH1 IFITM3
IGF1 IGF2 IGFBP6 IL10RB IRF9 ITGAV ITM2B JTB JUN KCNJ9 KCTD12 KLF4 KLK1 KRT10 KRT16 KRT20 KRT7 KRTDAP LAMC2 LAPTM4A LAPTM4B LAPTM5 LDHA LDHB LGALS4
LMO7 LY6D LY6E MARCKSL1 MARK2 MDH2 MFGE8 MIDN MT4 MTHFS MUC1 MUC13 MYL12B NAV2 NAXE NDUFA5 NDUFB5 NDUFS6 NHERF1 NREP ODC1 OGA OGDH ORM2 OSBPL5
PCBP1 PCYOX1 PDHA1 PDZK1IP1 PENK PERP PIGK PIGR PLAC8 PLET1 PLK3 PLSCR1 POMC PPA1 PPIA PPTC7 PRDX1 PRKAR1A PTGDS PTGES3 PTGR1 PTMA PTTG1IP RAC1 RAD23B
RAN REG3G RGS2 RNASEK ROMO1 RPL41 RPTN RSRP1 S100A10 S100A11 S100A8 S100A9 SAA2 SAA3P SCGB1A1 SDHAF1 SGK1 SGPP1 SHROOM3 SLC12A2 SLC20A1 SLC25A4 SLC44A1 SMAD4 SMARCC1
SMARCD2 SNX3 SOCS2 SPATS2 SPP1 SPRR1A SPRR1B SPRR2B SPRR2F SPTBN1 SPTSSA SRSF2 SRSF6 SSX2IP SUN2 TAC1 TACSTD2 TAGLN2 TFAP2C TFF3 THRAP3 TIMM23 TMEM119 TMEM165 TMEM45A
TMOD3 TNP1 TOP1 TPM1 TRIM37 TSC22D1 TSLIG3A TUBA1A TUBA1B TUBA1C TUBB6 TWSG1 TXNDC16 U2AF2 UBAP2 UBB UGDH UGT1A10 UQCRB UQCRQ VAMP8 VMP1 VNN1 WLS XIST
YBX1 YWHAB YWHAZ ZFP36 ZFP36L1 ZMIZ2
